Organism: Homo sapiens
Source: Harmonizome dataset LINCS L1000 CMAP Signatures of Differentially Expressed Genes for Small Molecules
Set type: small molecule perturbation
Association: gene-small molecule associations by differential expression of gene following small molecule perturbation
Measurement: gene expression by L1000 assay

Increased expression (51):
- HTATIP2 (HIV-1 Tat interactive protein 2)
- CPM (carboxypeptidase M)
- LMO3 (LIM domain only 3)
- TPD52L1 (TPD52 like 1)
- EGR3 (early growth response 3)
- ZNF589 (zinc finger protein 589)
- DDX3Y (DEAD-box helicase 3 Y-linked)
- SRGN (serglycin)
- CRYBG1 (crystallin beta-gamma domain containing 1)
- PDE10A (phosphodiesterase 10A)
- EIF1AY (eukaryotic translation initiation factor 1A Y-linked)
- CAPG (capping actin protein, gelsolin like)
- GREB1 (growth regulating estrogen receptor binding 1)
- 1060P11.3
- SERPINB9 (serpin family B member 9)
- MXI1 (MAX interactor 1, dimerization protein)
- ENC1 (ectodermal-neural cortex 1)
- MKNK1 (MAPK interacting serine/threonine kinase 1)
- TBC1D9B (TBC1 domain family member 9B)
- C1orf115 (chromosome 1 open reading frame 115)
- EZR (ezrin)
- VNN1 (vanin 1)
- KDM5D (lysine demethylase 5D)
- MAGEA6 (MAGE family member A6)
- RNASET2 (ribonuclease T2)
- BID (BH3 interacting domain death agonist)
- SYNE3 (spectrin repeat containing nuclear envelope family member 3)
- TLR4 (toll like receptor 4)
- GSTM3 (glutathione S-transferase mu 3)
- CDK19 (cyclin dependent kinase 19)
- SH3BGRL (SH3 domain binding glutamate rich protein like)
- AHNAK (AHNAK nucleoprotein)
- MAOA (monoamine oxidase A)
- CD55 (CD55 molecule (Cromer blood group))
- SLC11A2 (solute carrier family 11 member 2)
- PEX11A (peroxisomal biogenesis factor 11 alpha)
- GABRP (gamma-aminobutyric acid type A receptor subunit pi)
- ITPR1 (inositol 1,4,5-trisphosphate receptor type 1)
- F13A1 (coagulation factor XIII A chain)
- STAR (steroidogenic acute regulatory protein)
- NUPR1 (nuclear protein 1, transcriptional regulator)
- SORBS2 (sorbin and SH3 domain containing 2)
- NRGN (neurogranin)
- TXNIP (thioredoxin interacting protein)
- MAP3K5 (mitogen-activated protein kinase kinase kinase 5)
- MAGEA3 (MAGE family member A3)
- MEF2C (myocyte enhancer factor 2C)
- CCNG2 (cyclin G2)
- SLC1A1 (solute carrier family 1 member 1)
- IGFBP2 (insulin like growth factor binding protein 2)
- CEBPA (CCAAT enhancer binding protein alpha)

Decreased expression (41):
DDX21, ODC1, SNAI2, NRIP1, ZIC1, OAT, SEMA3C, IFIT1, ECM1, NOLC1, PLEKHB1, EIF1AX, CKAP4, MX1, TWIST1, CRY1, NEBL, CYTL1, CAT, CXCL14, DLC1, NRG1, TSC22D2, C11orf24, IL7R,
TUBA4A, LPAR1, UFM1, TSPAN3, DDC, TUBB2B, PSMD2, CTSK, IGFBP6, RETREG1, FBXL12, PEG10, GRWD1, PRDX2, CCT6A, TUBB2A

Set: BRD-K09186807_-666_HA1E_6.0_h_10.0_um
